Organism: Mus musculus
Source: Enrichr library HDSigDB Mouse 2021
Set type: gene signatures collected for Huntington's disease research
Resource: https://www.hdinhd.org/

Genes (84):
- Micu2 (mitochondrial calcium uptake 2)
- Atg10 (autophagy related 10)
- Rad1 (RAD1 checkpoint DNA exonuclease)
- Ogfod3 (2-oxoglutarate and iron-dependent oxygenase domain containing 3)
- Mylk (myosin, light polypeptide kinase)
- Lsm4 (LSM4 homolog, U6 small nuclear RNA and mRNA degradation associated)
- Hnrnph2 (heterogeneous nuclear ribonucleoprotein H2)
- Slk (STE20-like kinase)
- Kcnip4 (Kv channel interacting protein 4)
- Mcf2 (mcf.2 transforming sequence)
- Uggt1 (UDP-glucose glycoprotein glucosyltransferase 1)
- Agt (angiotensinogen)
- Rps6ka6 (ribosomal protein S6 kinase A6)
- Dusp6 (dual specificity phosphatase 6)
- Kcnd3 (potassium voltage-gated channel, Shal-related family, member 3)
- Tbk1 (TANK-binding kinase 1)
- Sowaha (sosondowah ankyrin repeat domain family member A)
- Bmerb1 (bMERB domain containing 1)
- Selenow (selenoprotein W)
- Pcyox1 (prenylcysteine oxidase 1)
- Unc79 (unc-79 homolog)
- Tiam1 (T cell lymphoma invasion and metastasis 1)
- Kcnip2 (Kv channel-interacting protein 2)
- Aqp3 (aquaporin 3)
- Grb10 (growth factor receptor bound protein 10)
- Ubr7 (ubiquitin protein ligase E3 component n-recognin 7 (putative))
- Ascc3 (activating signal cointegrator 1 complex subunit 3)
- Tsg101 (tumor susceptibility gene 101)
- Pde7a (phosphodiesterase 7A)
- Epha7 (Eph receptor A7)
- Smarca1 (SNF2 related chromatin remodeling ATPase 1)
- Pygo2 (pygopus 2)
- Tbc1d32 (TBC1 domain family, member 32)
- Crk (Crk proto-oncogene, adaptor protein)
- Tbc1d9 (TBC1 domain family, member 9)
- Cct8 (chaperonin containing TCP1 subunit 8)
- Coprs (coordinator of PRMT5, differentiation stimulator)
- Gabra3 (gamma-aminobutyric acid type A receptor subunit alpha 3)
- Rbx1 (ring-box 1)
- Ogfrl1 (opioid growth factor receptor-like 1)
- Aldoc (aldolase C, fructose-bisphosphate)
- Akap7 (A kinase anchor protein 7)
- Ptk2b (PTK2 protein tyrosine kinase 2 beta)
- Sec22b (SEC22 homolog B, vesicle trafficking protein)
- Slc17a7 (solute carrier family 17 (sodium-dependent inorganic phosphate cotransporter), member 7)
- Gid4 (GID complex subunit 4, VID24 homolog)
- Slc25a4 (solute carrier family 25 (mitochondrial carrier, adenine nucleotide translocator), member 4)
- Elfn1 (leucine rich repeat and fibronectin type III, extracellular 1)
- Slc8a2 (solute carrier family 8 (sodium/calcium exchanger), member 2)
- Urb1 (URB1 ribosome biogenesis 1 homolog (S. cerevisiae))
- Nck2 (non-catalytic region of tyrosine kinase adaptor protein 2)
- Tc2n (tandem C2 domains, nuclear)
- Cxcl12 (C-X-C motif chemokine ligand 12)
- Atp6v1h (ATPase, H+ transporting, lysosomal V1 subunit H)
- Tmcc2 (transmembrane and coiled-coil domains 2)
- Pcdh8 (protocadherin 8)
- Irf2bp1 (interferon regulatory factor 2 binding protein 1)
- Ap3b2 (adaptor-related protein complex 3, beta 2 subunit)
- Nr2f6 (nuclear receptor subfamily 2, group F, member 6)
- Prkcg (protein kinase C, gamma)
- Ube2r2 (ubiquitin-conjugating enzyme E2R 2)
- Acbd7 (acyl-Coenzyme A binding domain containing 7)
- Dmwd (dystrophia myotonica-containing WD repeat motif)
- Larp4b (La ribonucleoprotein 4B)
- Psat1 (phosphoserine aminotransferase 1)
- Vcan (versican)
- Otud6b (OTU domain containing 6B)
- Pam (peptidylglycine alpha-amidating monooxygenase)
- Rap1b (RAS related protein 1b)
- Arl15 (ADP-ribosylation factor-like 15)
- Gpx4 (glutathione peroxidase 4)
- Septin10 (septin 10)
- Rft1 (RFT1 homolog)
- Cd44 (CD44 antigen)
- Clec2f (C-type lectin domain family 2, member f)
- Papolg (poly(A) polymerase gamma)
- Rcor1 (REST corepressor 1)
- Capzb (capping actin protein of muscle Z-line subunit beta)
- Als2 (alsin Rho guanine nucleotide exchange factor)
- Lrrn1 (leucine rich repeat protein 1, neuronal)
- Gabra2 (gamma-aminobutyric acid type A receptor subunit alpha 2)
- Mical2 (microtubule associated monooxygenase, calponin and LIM domain containing 2)
- Pax6 (paired box 6)
- Gfm2 (G elongation factor, mitochondrial 2)

Gene set: Genes Down-Regulated In Mbnl2 Binding Sites In Hippocampus From Myotonic Dystrophy 1 Patients Vs Healthy Controls GSE68890
Study: GSE68890
